Gene list: Mouse tumor 143 days vs 736 days GSE66414 aging:147
Species: Mus musculus
Database: Enrichr library Aging Perturbations from GEO
Study: GSE66414
Set type: genes differentially expressed between older and younger samples
Resource: http://www.ncbi.nlm.nih.gov/geo/

Up-regulated or higher (288):
Ifitm2 Tab2 Prnp B3GNT1 Serpinf1 Mrpl17 Grina Bag1 H2bc9 Emp2 Retnla Vdac1 Ier3ip1 Mfge8 Cd74 Parl Suds3 Hdgf Ly6a Rgcc Oat Utp11 Prkacb Zdhhc8 Rps7
Sh3glb2 Rps2 Zfyve21 Dnttip1 Jmjd6 Hp1bp3 Csrp2 Ppic Sftpc Ufc1 H4c1 Polrmt Polr2l Papss1 Gars1 Ctnna1 Cox7a2l Cyp2f2 Klhdc2 Rpn2 Lamp1 Fn1 Isy1 Rps12 H19
Wfdc2 Myl6 Rpl29 Mrpl28 Zyx Fkbp9 Agrn Scarf2 Mgrn1 Rps14 Ppia Vim Lsm4 Ddx17 Nup205 Selenof Anxa5 Sox9 Tubb5 Cbr2 Atp6v1e1 Sif1 Bri3 Cd9 H2-D1
Ccl8 Scara3 Rps29 Atp5if1 Lrrc8d Bgn Il11ra1 Tbcel Coxfa4l3 Prr13 Slc2a1 Rpl24 Psmb4 Arhgef11 Cstb Slx4 Higd2a Slc35b3 F2r H2-Eb1 Osbpl9 Nrbp2 Eif3d H2az1 Wbp2
Atox1 Rpl37 Ppp2ca Pwwp3a Ube2l3 Casp1 1110038B12Rik Atp5mg Trio Psma5 Fntb Fth1 Ifitm3 Cyba Tmem147 Mrpl27 Exosc4 Rpl22 Mapre1 Gstp1 Trappc4 Nid1 Dcaf15 Chchd1 2310033F14Rik
Ppp1r18 Pomp Ldb1 Rps13 Cmtr1 Snrpd2 Nme1 Mgp Tpd52 Tbca Fbxw17 Mrpl2 Vasn Psma2 Arln Ndfip1 B2m Eif4a3 Rnf44 Syvn1 Mrps24 Rpl36al Mgst3 Lypla2 Apeh
Gpx3 Thbs2 Mmp14 Mrps17 Sftpd Imp3 Cdk2ap2 Rps8 Ggnbp2 Ly6c1 Nmt1 Rps9 Inmt Tmbim4 Park7 Anxa3 Tsc2 Ndufb6 Ubl5 Rps26 Hibadh Guk1 Mien1 Inafm2 Gtpbp2
Ramp2 Hmgn3 Lasp1 Camta2 Rps6 Fhl1 Nrm Cox6a1 Qrsl1 Washc4 Mif Hdgfl2 Fam53a Emp3 Psma7 Psmc4 Szrd1 Gpc1 Ercc3 Cldn5 Hint1 Eif2a Akap8l Pnpla2 Hnrnpc
Smn1 Arhgef3 Fah S100a1 Rdh11 Eef1a1 Use1 Uaca Scgb1a1 Rpl9 Vps28 Gnptg Xbp1 Anapc16 Cox4i1 Myo9b Mrps34 Pgp Phc2 Vps37b Ubap2 Prkd2 Ssu72 Atp6v0e Mast3
Rpl23 Mmp3 H3f3b Fbxw5 Morf4l2 Ddx47 H2-Ab1 Alas1 Atp5mc3 Hyal2 Gpi1 Crip2 Phactr4 Lrp10 H2bc7 Ptk2 Dcakd Sgpp1 Pex39 Lemd2 2310022B05Rik Ces1d Rpl41 Rhbdf1 H2ac19
Zcchc24 Fibp Litaf Tfrc Llgl1 Ndufa6 Pttg1ip Ppme1 Psap Rpl27 Lgals3 Actr1a Cxcl9 Rpl38 Rpl34 Aplp2 Rps15 Btf3 Hsd17b4 Slc25a28 Gnl1 Erp29 Rps19 Mia2 Appl2
Gfus Gtf2f2 Klhdc10 Rpl35 Rplp1 Kif22 Uba7 Rps16 Sin3a Ap1b1 Ndufa10 Pdlim1 Apaf1

Down-regulated or lower (312):
Aamp, Acaa1a, Acly, Acta1, Actn1, Aebp1, Ahsa1, Alas2, Aldh2, Aldoa, Alyref, Ank, Areg, Arf5, Arf6, Arl1, Arl8a, Arpc1b, Arpc2, Arpc3, Atf4, Atf5, Atic, Atp1a1, Atp2a1,
Atp5f1c, Atp5f1d, Atp5pd, Bag3, Bax, Bcas2, Brd2, Brd3, Bst2, Bzw1, Calu, Capg, Capns1, Casc3, Cav1, Cavin1, Ccdc85b, Ccl7, Ccl9, Ccnd1, Ccng1, Cct4, Cct8, Cd63, Cdca7,
Cdkn1a, Cdv3, Cebpb, Cenpb, Cfp, Chmp4b, Ckm, Clec2d, Clic1, Cmas, Col16a1, Col3a1, Col4a1, Cops9, Cotl1, Cox5a, Cox6c, Csde1, Csrp1, Ctsb, Cyb5b, Dazap2, Dcn, Ddb1, Dnajc7,
Dpysl3, Edf1, Eef1b2, Eef1g, Eef2, Egr1, Eif1, Eif2s3x, Eif3f, Eif4a1, Eif4ebp1, Eif4g1, Elavl1, Emb, Eno1, Erh, Erich5, Fam120a, Fam162a, Fkbp4, Fos, Fscn1, Ftl1, Gabarap, Gja1,
Glrx, Glrx5, Gm10029, Gm12816, Gm6548, Gm7609, Gnai2, Gnb2, Gng10, Grcc10, H2ac10, H2ac11, H2ac12, H2ac13, H2ac15, H2ac20, H2ac21, H2ac22, H2ac7, H3c13, Hba-a1, Hbb-bs, Hbb-bt, HIST1H2AP, Hmga1,
Hnrnpl, Hnrnpm, Hsp90b1, Hspa8, Hspd1, Hsph1, Ier3, Ifi27, Il33, Junb, Klf6, Krt8, Laptm5, Lgals1, Lipa, Lman1, Lmna, Lmnb1, Luc7l3, Lyz1, Maged1, Mapkapk2, Mcl1, Mcm6, Mdh2,
Metrn, Mogs, Mrpl52, mt-Atp6, mt-Co2, mt-Cytb, mt-Nd1, mt-Nd4, Mt1, Myl1, Neat1, Nenf, Nme2, Nop53, Nop58, Npm1, Npm3, Npm3-ps1, Nudt4, Odc1, Pa2g4, Pabpc1, Pabpn1, Pcbp2, Pdap1,
Pdia3, Pf4, Pfdn2, Pfn1, Phlda1, Phlda3, Picalm, Pim3, Pkm, Plekha2, Plxnb2, Pno1, Polr2g, Ppib, Ppid, Ppp1r14b, Ppp3r1, Prdx1, Prmt1, Psat1, Psma4, Psmc3, Psmd13, Psme3, Ptpre,
Pvalb, Rab5c, Rab5if, Rab8a, Ralbp1, Raly, Rap1b, Rasa1, Rbms1, Rhbdl2, Rhob, Rhox5, Rn18s, Rnf10, Rnf187, Rp9, Rpl13a, Rpl18, Rpl18a, Rpl19, Rpl28, Rpl31, Rpl32, Rpl36a, Rplp2,
Rps10, Rps12-ps24, Rps21, Rps24, Rps25, Rps27l, Rps3a1, Rps4x, Rps5, Rtcb, Rtn3, S100a10, S100a13, S100a4, S100a6, S100a9, Scamp4, Sdc2, Sdc4, Sec61g, Selenow, Sem1, Septin11, Septin9, Serinc1,
Serpinh1, Sgk1, Spp1, Slc25a3, Slc25a39, Slc35b1, Slc35e3, Smarcd2, Sms-ps, Snrpd3, Snrpf, Socs3, Sod2, Spop, Srm, Srr, Srsf2, Srsf5, Srsf9, Stip1, Sympk, Tagln2, Tax1bp1, Tcp1, Tgfb1,
Timm8a1, Timp2, Tle5, Tmed10-ps, Tmed9, Tmem109, Tmem160, Tmem259, Tmsb10, Tmsb4x, Tnnc2, Tnni2, Tpm1, Tram1, Trim8, Tuba1a, Tuba1b, Tubb4b, Tubb6, Uba52, Ubl3, Ubxn1, Unc5b, Uqcrc1, Vapa,
Vcp, Vps36, Vti1b, Ybx1, Ywhab, Ywhag, Ywhaq, Ywhaz, Zeb1os1, Zfp263, Zmat3, Zxda
